# Decreased resistance to drug in CH12F3, Hydroxycamptothecin 13.06 nM

Organism: Mus musculus
Source: BioGRID ORCS
Library: CRISPRn targeted mouse library (Liu, 2020) (CRISPRn, knockout, Cas9)
Format: Pool, negative selection
Genes scored: 566
Analysis: MaGeCK
Hit criterion: Score.1 (p-Value) < 0.05 AND Score.2 (FDR) < 0.05
Study: Liu X (2020), PMID 32355287

The authors combined chemical screens using 36 DNA-damaging compounds with targeted CRISPR knockout screens focused on 414 DNA repair genes in the mouse CH12F3 lymphoma cell line.

Hits (57):
- Eme1 (essential meiotic structure-specific endonuclease 1): p-Value 4.96e-06
- Parp1 (poly (ADP-ribose) polymerase family, member 1): p-Value 4.96e-06
- Rad54l (RAD54 like (S. cerevisiae)): p-Value 4.96e-06
- Mus81 (MUS81 structure-specific endonuclease subunit): p-Value 4.96e-06
- Mcm9 (minichromosome maintenance 9 homologous recombination repair factor): p-Value 4.96e-06
- Cdca5 (cell division cycle associated 5): p-Value 4.96e-06
- Faap100 (Fanconi anemia core complex associated protein 100): p-Value 4.96e-06
- Mdc1 (mediator of DNA damage checkpoint 1): p-Value 2.48e-05
- Atr (ataxia telangiectasia and Rad3 related): p-Value 2.48e-05
- Fancl (Fanconi anemia, complementation group L): p-Value 3.47e-05
- Fancb (Fanconi anemia, complementation group B): p-Value 4.47e-05
- Tdp1 (tyrosyl-DNA phosphodiesterase 1): p-Value 4.47e-05
- Fanci (Fanconi anemia, complementation group I): p-Value 5.46e-05
- Trim28 (tripartite motif-containing 28): p-Value 7.44e-05
- Msh2 (mutS homolog 2): p-Value 9.43e-05
- Trrap (transformation/transcription domain-associated protein): p-Value 0.000104
- Fancm (Fanconi anemia, complementation group M): p-Value 0.000114
- Mcm8 (minichromosome maintenance 8 homologous recombination repair factor): p-Value 0.000124
- Ube2t (ubiquitin-conjugating enzyme E2T): p-Value 0.000134
- Abraxas1 (BRCA1 A complex subunit): p-Value 0.000164
- Esco2 (establishment of sister chromatid cohesion N-acetyltransferase 2): p-Value 0.000213
- Ruvbl1 (RuvB-like AAA ATPase 1): p-Value 0.000253
- Cenps (centromere protein S): p-Value 0.000253
- Pold1 (polymerase (DNA directed), delta 1, catalytic subunit): p-Value 0.000263
- Recql5 (RecQ protein-like 5): p-Value 0.000283
- Fanca (Fanconi anemia, complementation group A): p-Value 0.000283
- Ipo7 (importin 7): p-Value 0.000293
- Usp7 (ubiquitin specific peptidase 7): p-Value 0.000342
- Smc1a (structural maintenance of chromosomes 1A): p-Value 0.000501
- Spidr (scaffolding protein involved in DNA repair): p-Value 0.000541
- Swi5 (SWI5 recombination repair homolog (yeast)): p-Value 0.000601
- Rnaseh2a (ribonuclease H2, large subunit): p-Value 0.00066
- Pms1 (PMS1 homolog 1, mismatch repair system component): p-Value 0.00073
- Paxip1 (PAX interacting (with transcription-activation domain) protein 1): p-Value 0.000819
- Mad2l2 (MAD2 mitotic arrest deficient-like 2): p-Value 0.000849
- Rnf168 (ring finger protein 168): p-Value 0.000978
- Nsmce3 (NSE3 homolog, SMC5-SMC6 complex component): p-Value 0.00106
- Dna2 (DNA replication helicase/nuclease 2): p-Value 0.00107
- Pnkp (polynucleotide kinase 3'- phosphatase): p-Value 0.00113
- Fancd2 (Fanconi anemia, complementation group D2): p-Value 0.00124
- Fancg (Fanconi anemia, complementation group G): p-Value 0.00128
- Ube2a (ubiquitin-conjugating enzyme E2A): p-Value 0.00132
- Pole2 (polymerase (DNA directed), epsilon 2 (p59 subunit)): p-Value 0.00143
- Prpf19 (pre-mRNA processing factor 19): p-Value 0.00143
- Rbx1 (ring-box 1): p-Value 0.00152
- Rad51ap1 (RAD51 associated protein 1): p-Value 0.00153
- Cpsf1 (cleavage and polyadenylation specific factor 1): p-Value 0.0018
- Faap24 (Fanconi anemia core complex associated protein 24): p-Value 0.0018
- Xrcc2 (X-ray repair complementing 2): p-Value 0.00224
- Supt6 (SPT6, histone chaperone and transcription elongation factor): p-Value 0.00227
- Helq (helicase, POLQ-like): p-Value 0.00232
- Atm (ataxia telangiectasia mutated): p-Value 0.00251
- Sprtn (SprT-like N-terminal domain): p-Value 0.00311
- Lig4 (ligase IV, DNA, ATP-dependent): p-Value 0.0032
- Fancc (Fanconi anemia, complementation group C): p-Value 0.00359
- Babam1 (BRISC and BRCA1 A complex member 1): p-Value 0.00409
- Batf (basic leucine zipper transcription factor, ATF-like): p-Value 0.0046

Cells: CH12F3 (Lymphoma Cell Line)
Setup: Drug Exposure, 12 Days, Hydroxycamptothecin 13.06 nM
Phenotype: response to chemicals
